BRD-K58930048
Homo sapiens, Harmonizome dataset LINCS L1000 CMAP Chemical Perturbation Consensus Signatures

Set type: small molecule perturbation
Association: gene-small molecule associations by differential expression of gene following small molecule perturbation
Measurement: gene expression by L1000 assay

Increased expression (199):
RPIA, UTP14A, ALAS2, AHSP, BIRC5, DGCR5, ARPC5L, DDIT3, RAB35, EPB42, ATF5, ING3, SGF29, PLA2G2E, TSSC4, SRSF6, URB2, DMTN, HBD, SNCA, INTS15, GPD1, SYT1, GPATCH1, NUP88,
ABHD14A, EXOC3, HBQ1, GTSE1, ADGRG3, BTBD1, S100A12, RGS6, GPRC5D, CD2BP2, LZTFL1, SLC4A1, SLC66A2, PCDHB13, PF4, NR1I2, TIMM22, PTGDS, DNTTIP2, UTP20, DEFA4, GTPBP8, IRF2BP1, KIFC1, LSM14A,
BUD23, TMEM183A, ASIP, PRMT7, ATP2B3, MCUR1, ZNF148, SUB1, TOE1, RHOB, HPD, FECH, TBC1D30, GP5, CPPED1, ZMYM1, AAGAB, TAOK2, KIF15, BRD9, TMEM106C, QTRT1, SURF1, NELFB, CERK,
BPI, MCMBP, AKIRIN1, HMCES, SULT1A1, TUBB4B, ZNF668, IL22, RAB6B, SMARCD1, CAMP, MRPL52, ABCA2, GSK3B, CXCL3, RDH14, SLC25A38, CCNF, EIF4A1, COPS3, CEACAM8, TTC27, PLBD1, ATG4B, SLC24A3,
CHAT, ADCK2, AMPH, MED27, EIF3B, TUSC2, SLC12A4, CLASRP, RBM38, TDG, ACTR5, S100A5, HCCS, MTPAP, CCT7, PPBP, TMEM9B, GPR50, SPRING1, NDUFS6, XPA, PRPF4, CAMKK2, XK, CDK10,
ZNF696, CXCL6, DDX50, TRIM58, POLR3C, WSCD1, FPGS, KBTBD2, SFXN3, SLC25A30, CENPO, SLC7A2, FZD8, MTHFD2, DPM2, EXOSC9, MRPL4, ZSCAN2, ST7L, MLX, BAG5, RAP2A, NEURL1, KIAA0319L, F11R,
RNPS1, CD247, NUBP2, SAP30BP, CD320, BMX, KLHDC4, TRAPPC3, NCAPH, CLOCK, SLC6A2, ACKR3, SRPRB, MTMR10, WRAP53, SDHAF1, RIPK1, CC2D2B, DCAF11, CELA3A, GALNT1, NCAPG, COA7, SCNN1D, RASL11B,
FBXO5, MEGF9, ZC3H14, ERAL1, GCFC2, EMC9, REEP4, SLC52A2, CXCL1, H2AX, NEU2, THOC1, TMEM115, URGCP, TAF5L, CHRNB2, MEPCE, OLA1, C1orf216, ECEL1, COQ7, KIF5A, NIP7, CCDC59

Decreased expression (183):
IFI16, ABCG1, HLA-DPA1, GTF2A2, SPG21, SRP14, RAP1A, CDK2, SPG11, EMC2, TPP2, PDZRN3, HLA-DRA, SLC1A1, CLIC4, HLA-DRB1, ADCY7, NPR2, B2M, ATP10D, PSMB8, ERBIN, ROR1, ADNP, PTPN13,
TMED10, ERBB3, UBXN4, FHOD3, METTL25B, UFC1, FN1, MCCC2, ACOT13, SLC35E2B, ANKS1B, RGS20, PRDX3, LPXN, YWHAQ, HLA-DMA, CHMP5, SERTAD2, WASHC5, ATXN1, DEPTOR, CSTB, ATRN, SRPX, CELSR1,
PIAS3, CTLA4, TCF12, HSD17B4, GLI3, CRYZ, DCTD, WDR91, IGSF3, AHNAK, P2RY10, DOCK10, PLCL1, CLNS1A, TJP1, SH3GLB1, SKIC3, MELK, MOXD1, LAMA4, KTN1, CPEB1, APOBEC3C, SLC2A10, SKAP1,
ELOVL5, ENAH, TEAD3, HBE1, CNIH3, AUH, ECH1, GPR37, IDH1, XPC, FMOD, DLX4, SNAI2, POLR2K, ADAMTS3, EIF3E, KANK2, PGK1, VPS13B, DSTN, POLR1HASP, BTF3, DUSP11, MPC2, MFSD6,
LHFPL2, CSPG4, RSF1, SLC16A10, DSG2, S100A4, AP3B1, PTPRC, PNOC, RHOA, ST8SIA4, NBR1, SNAP23, RIDA, BMPR2, BCL9, EYA2, SH3BGRL, JAKMIP2, SLC9A7, UBASH3A, SMARCA5, PDE6D, PRCP, ANKRA2,
RPRD1A, MSN, TMEM230, SQLE, GPSM3, FOXF2, CNPY2, ORC3, GLRX, ZHX3, DGKA, ATP6V1C1, CRYBG2, APOBEC3G, COMMD3, TMEM258, VAMP7, BEX4, LAMTOR5, ATRX, PTPN7, DKK3, ITPR2, PORCN, RTCA,
LRBA, ITGA10, THBS2, PGM1, SAV1, ARL4C, MPV17, TMEM134, BAHD1, GABRR1, ZNF106, PATJ, FXYD3, MRPL18, HLA-DQA1, UBE2A, UBE2E3, MIA, ABCA1, INHBA, DCT, ARHGAP29, SMC3, UBE2E1, SRP9,
MAB21L4, RAC2, RAB9A, PPP2R3A, PARP4, FCGR2B, SOX10, RTL8A
